Gene list: Up-regulated Genes In Corrected iPSCs Vs HD iPSCs GSE93767
Species: Mus musculus
Database: Enrichr library HDSigDB Mouse 2021
Study: GSE93767
Set type: gene signatures collected for Huntington's disease research
Resource: https://www.hdinhd.org/

Genes (262):
Abat, Abca3, Abcc6, Abcc8, Acsf2, Acsl5, Acvrl1, Adamts7, Adgrg1, Ahnak2, Aldh5a1, Amn1, Angptl4, Aoc2, Aplp1, Arhgef17, Arl3, As3mt, Asgr1, Atp12a, Atp1b2, Atp8b3, Bcan, Bcl6, Bend6,
Bgn, Btg2, C1ql1, Cacna2d1, Cacnb2, Ccdc146, Ccdc191, Cda, Cdc42ep5, Cdk18, Cdkn1a, Ceacam2, Celf5, Cep112, Cercam, Cimap1d, Clic6, Clpsl2, Cnga1, Cnnm4, Cntnap1, Col24a1, Cplx4, Crebrf, Ctbs,
Ctcfl, Ctsh, Cul7, Cyp11a1, Cyp2e1, Cysrt1, Dact3, Dennd4a, Dgka, Dhrs2, Dhtkd1, Dip2a, Drosha, Efemp1, Efhd1, Efna1, Ercc1, Esrrg, Fam107a, Fam229b, Farp2, Fbxw8, Fmo4, Folr1, Fosb,
Foxc2, Frem2, Fsd2, Garnl3, Gdf15, Gng7, Golga1, Golga2, Grm8, Guca1b, H2aj, Hck, Hdac11, Hdac7, Hrc, Hs1bp3, Hspa12a, Iftap, Igip, Il10rb, Il17c, Il1rl1, Il21r, Insl3, Ip6k3,
Kank4, Katnal2, Kbtbd3, Kcnip1, Kcnj2, Klf9, Klhl29, Klk10, Krcc1, Lemd1, Lepr, Lingo2, Loxl4, Lpin1, Lrrcc1, Ltb, Macrod1, Macroh2a2, Maob, Map3k20, Mapk4, Medag, Meiob, Mfng, Mgarp,
Mgat4a, Mir218-2, Mmp11, Mogat1, Mrnip, Msh5, Mst1, Mvp, Nccrp1, Ndnf, Nfkb2, Ngef, Nhlh2, Nin, Nmnat3, Nod1, Nptx1, Nudt18, Nudt6, Nudt7, Obsl1, Odad3, Ophn1, Opn3, Oscar,
Pamr1, Paqr6, Parp8, Patj, Pced1a, Phlda1, Phyh, Pip5kl1, Pkd1l2, Plaat3, Pmm1, Pold4, Polr3gl, Ppil6, Ppp1r3f, Ppp2r5c, Prelid2, Prickle3, Prkch, Prtn3, Ptgds, Ptgr1, Pth2, Ptp4a1, Ptpn3,
Ptpn5, Ptpre, Rab26, Rab37, Rac2, Radil, Rbbp6, Rbks, Rccd1, Rdh16, Rdm1, Reep6, Rfx2, Rhobtb3, Ripply3, Rln1, Rnase4, Rrm2, Scara3, Sdhaf4, Sema4g, Sh3rf3, Shd, Sil1, Slc12a5,
Slc16a3, Slc25a35, Slc27a1, Slc48a1, Slc67a1, Slc9b2, Slco2a1, Slitrk2, Slx1b, Smad6, Smim19, Snorc, Socs4, Sorbs2, Spag1, Spata7, Spink1, Spink2, Spmip8, Srsf1, Srsf10, Sspn, Sulf1, Sult2b1, Syce2,
Synpr, Sytl1, Tbc1d8, Tcirg1, Tdrd5, Tent5a, Tesk2, Tex11, Tm6sf2, Tmcc2, Tmem170b, Tmem175, Tmem266, Tmem42, Tmem68, Tmem8b, Tnni3, Trappc6a, Ttc32, Ttll1, Tysnd1, Ugt3a2, Unc5a, Unc93a, Upk1a,
Upk3b, Usp32, Veph1, Was, Wipf1, Ypel1, Zbtb20, Zcchc12, Zdhhc1, Zdhhc11, Zfp2, Zfr2
